Set: Fenofibrate-43 mg/kg in Corn Oil-Rat-Kidney-0.25d
Species: Rattus norvegicus
Database: Enrichr library DrugMatrix
Set type: genes differentially expressed in rat or human cells and tissues after a compound
Resource: https://ntp.niehs.nih.gov/drugmatrix/

Up-regulated or higher (310):
Aadat, Abca2, Abcd3, Abhd17c, Acaa1b, Acaa2, Acadm, Acadvl, Acox1, Acox2, Acsl1, Acsm2, Acss2, Acy1, Adh1c, Adora3, Agxt2, Ahcy, Aif1, Ak4, Akap6, Alas1, Aldh6a1, Amfr, Ankrd13c,
Anpep, Apcs, Apoo, Arf4, Arl8a, Atp5f1a, Atp5mc3, Atp6ap2, Atp6v0b, Atrnl1, Baat, Bach1, Bag3, Bgn, Bhlhe41, Bkgd, Bms1, Bpnt1, Bri3, Btbd2, Calb1, Camk2n1, Cbs, Ccn2, Cd74,
Cdhr5, Cdk11bl1, Cfl1, Chmp6, Chpt1, Chst10, Cideb, Cisd3, Clpx, Clta, Cltc, Cmbl, Cndp1, Col6a3, Coprs, Cotl1, Cpq, Cpt1a, Cpt2, Crat, Cryz, Ctbp1, Ctcf, Ctsh, Cxxc5,
Dao, Dapk1, Decr1, Degs1, Dgkg, Dio1, Dlat, Dpp7, Dusp3, Dusp7, Echdc2, Egf, Ehd1, Ehhadh, Eif3h, Elovl1, Enpep, Ephx2, Eps8l2, Etfb, Ezr, Fam20c, Fat1, Fbp1, Fkbp5,
Fmo1, Folr1, Fundc1, Furin, G6pc1, Gal, Galnt11, Gask1b, Gatm, Gclc, Gclm, Ghdc, Gipc2, Gk, Glb1, Gldc, Glmp, Glod5, Glul, Gpc4, Gpx2, Gpx3, Grhpr, Gsr, Gstm1, Gsta3,
Gstt3, Haao, Hacl1, Hadhb, Hand1, Hdac6, Herpud1, Hexa, Hif1a, Hmga2, Hmgb1, Hnf1b, Hnrnpm, Hsd11b2, Hsd17b1, Hspa8, Hypk, Ibsp, Igfbp3, Inhbe, Inmt, Ivns1abp, Jade1, Kank1, Kcna2,
Kdelr1, Kdelr2, Kiaa1191, Kifc1, Klf9, L3hypdh, Lactb2, Lamtor2, Larp7, Ldhb, LOC103690178, LOC302085, LOC690109, Lrpap1, Ltn1, Luc7l2, Lypla1, Lyplal1, Maf, Maged2, Me1, Med20, Mgll, Mgp, Mif,
Mmp2, Mob4, Mrps5, Mtarc2, Myh9, Nat8f3, Ncbp1, Ndrg1, Ndufb7, Neurl2, Nfib, Nherf1, Nlgn2, Nlrp6, Nomo1, Nptxr, Nrep, Nudt7, Ogfrl1, Os9, Osgin1, Pabir1, Pacc1, Paf1, Pah,
Palm2akap2, Paxx, Pbld1, Pcbp1, Pck1, Pecr, Perp, Pex11a, Pfdn2, Pgrmc1, Phb2, Plekhb2, Plpbp, Pnpla2, Pofut2, Pole4, Popdc2, Ppcs, Ppp1cb, Prelid1, Prlr, Prss8, Psat1, Psph, Ptcd3,
PTHR1, Ptpn23, Pyroxd2, Rab11fip3, Rad23b, Rapgef5, Rbis, Rbm39, Rdh16, Retreg1, Retsat, Rida, Rin2, Rnf5, Rpl23, Rpl29, Rpl39, Rps8, Rrp1, Rtl8a, Sc5d, Sdcbp, Selenop, Sephs1, Sert1,
Slc13a2, Slc14a1, Slc16a1, Slc19a1, Slc22a2, Slc22a5, Slc25a30, Slc27a2, Slc37a4, Slc3a1, Slc3a2, Slc4a4, Slc6a18, Slc6a8, Slc7a7, Slco1a8, Smad5, Smndc1, Snx5, Sorbs1, Sparc, Spsb1, Sptbn1, St3gal6, Stmn1,
Suclg1, Sult1c2a, Sypl1, Tacr1, Tff3, Tgoln2, Thada, Tm9sf2, Tmcc2, Tmem150a, Tmem82, Tns1, Tpp1, Tprg1l, Tpt1, Trak1, Trappc8, Tst, Ubqln1, Ugdh, UGT1A6, Umod, Unkl, Uqcrh, Vdac2,
Vnn1, Vps51, Wbp1l, Xpo1, Xylb, Ywhah, Zc3h15-ps3, Zfp354a, Zfx

Down-regulated or lower (290):
2510039O18Rikl Acadl Acat1 Acsl4 Adprs Akr1a1 Akr1b1 Alas2 Anapc11 Ankmy2 Anxa1 Arl1 Atp1b1 Atp5f1c Atp5f1d Atp5mc1 Atp5mc2 Atp5pb Atp5po Atp6v1c1 Atp6v1f B3galnt1 Babam2 Bnip3l Bola1
Bsg Btg2 C18h18orf32 C1h11orf58 Calm2 Calm3 Cbr4 Ccl2 Cd48 Cd63 Cdc50a Cdo1 Cisd1 Clcnka Clns1a Cltrn Cmpk1 Coa5 Col4a1 Cope Cops9 Cox14 Cox19 Cox5a Cox7a2l
Cox7b Crb3 Cryab Cstb Ctsl Cuta Dcn Dcxr Defb1 Dnajc8 Dnpep Dpp4 Dstn Dus1l Echs1 Eef1b2 Eif2s1 Eif3g Eif4g2 Eif5 Emc10 Epcam Esd Exosc4 Fahd2a
Fam111a Fmc1 Fos Fst Fth1 Fxyd2 Fyttd1 Gadd45gip1 Gamt Gbe1 Gc Ggh Gnmt Gpx8 Grpel1 Gstp1 Guk1 Hadh Hbs1l Hdhd2 HIST1H4B Hpgd Hspe1 Iah1 Id3
Idh3g Idi1 Igfbp5 Imp3 Isyna1 Itm2c Itpa Jun Khk Klk1b3 Lage3 Lamp2 Lamtor1 Laptm4b Ldha Ldhal1 Ldhd Lias LOC364802 Ltap1 Macrod1 Marcks Mat2b Mcee Mdh2
Mgat1 Mgmt Mmp9 Mpc1 Mrpl15 Mrpl16 Mrpl17 Mrpl28 Mrpl32 Mrpl53 Mrpl9 Mrps16 Mrps23 Mrps25 Mrps31 Mrps33 Mrps35 Mtch2 Nap1l4 Naxd Naxe Ndufa10l1 Ndufa5 Ndufaf8 Ndufb11
Ndufb8 Ndufs7 Ndufv2 Nedd8 Nek7 Nfe2l2 Nit1 Nit2 Nme2 Nsmce1 Nudt14 Odc1 Ostf1 P4hb Pccb Pdcd6ip Pdlim4 Pfdn1 Pfdn5 Pgam1 Pgk1 Pitpnb Plac8 Pnrc1 Podxl
Polr2g Ppa1 Ppp1ca Ppp1cc Ppp1r1a Prdx1 Prdx2 Prdx4 Prkra Prmt2ip Prom1 Prph Psma4 Psma5 Psma6 Psmb10 Psmb3 Psmb7 Psmc1 Psmc2 Psme1 Pttg1ip Puf60 Rab17 Rab29
Rack1 RGD1561181 RGD1565157 Rhoc Rnpep Rpl10 Rpl10a Rpl12 Rpl32 Rpp14 Rps10 Rps11 Rps15 Rps17 Rps19 Rps20 Rps3a Rps6 Rpsa S100a13 S100a16 S100a4 Samm50 Sar1b Scoc
Sdhb Sdhd Selenof Selenow Septin4 Sertad1 Sft2d2 Shmt2 Skic8 Slc25a3 Slc25a45 Slc29a3 Slc2a5 Slc7a12 Snapc2 Snrnp27 Sod1 Sod2 Sostdc1 Spp2 Ssr2 Stx18 Sub1 Swi5 Tagln2
Taldo1 Tbca Tceal9 Timm21 Timm23 Tmed7 Tmem126a Tmem147 Tmem14c Tmem252 Tmem256 Tmem50a Tmlhe Tmt1a Tpd52l2 Trappc2 Trir Tspan1 Tspan12 Tspan3 Ttc1 Tubb4b Txn1 Txndc15 Txnip
Ubl3 Ubxn6 Upb1 Uqcrc2 Urod Use1 Usp3 Vdac3 Vps25 Vps29 Washc3 Yipf5 Yrdc Zfp36 Zfp36l1
